CRCGN016_MCF10A.TP53.M_24H:G05
Homo sapiens, Harmonizome dataset Carcinogenome Chemical Perturbation Carcinogenicity Signatures

alpha-methyldopa sesquihydrate 33.66 um perturbation at 24 h in MCF10A.TP53.M (Carcinogenome)

Set type: small molecule perturbation
Association: gene-small molecule perturbation associations by differential expression of gene following small molecule perturbation
Measurement: gene expression by L1000 assay

Increased expression (8):
FKBP14, ABHD4, ADO, COMP, DENND2D, NRBF2, ACAA1, CASP2

Decreased expression (7):
MT1X NUSAP1 SMC1A KRT14 PIH1D1 PRCP FAM114A2
